# BRD-K48519079

Organism: Homo sapiens
Source: Harmonizome dataset LINCS L1000 CMAP Chemical Perturbation Consensus Signatures
Set type: small molecule perturbation
Association: gene-small molecule associations by differential expression of gene following small molecule perturbation
Measurement: gene expression by L1000 assay

Increased expression (204):
SLC29A1, CYBRD1, PDE8B, CPVL, EDDM3B, SUSD5, HDAC2, MAGEC1, RABEP1, GLOD4, ATP8B2, CDK4, B4GALT1, CFAP44, ANXA1, P2RX2, PRDM13, CD59, HMGN1, METTL16, NPAP1, GGA2, NAXD, FLNB, RXRA,
G6PD, SLC30A3, BID, FOXD1, HPCAL1, FZD7, CAPZB, APOC1, PAICS, B3GALT1, NECAB2, UBE2I, CDON, ARNT2, KCNE1, KRT36, IQSEC2, COL9A3, KCTD5, SH3TC1, DGUOK, GRAMD1B, TGFB2, CRYBB1, EPX,
IL17RC, HTR1D, SEC14L2, MTMR12, TCF7L1, POFUT2, GRWD1, PGC, NECAP2, EMP3, NKX2-5, TAGLN2, MRPL49, FOXE3, FOXN1, DTX3, ADCY2, LSS, MAP3K10, HIRA, SSBP2, SLC25A1, PKP1, MAP3K1, YME1L1,
KDELR3, DAP, EDDM3A, ATP4A, GPC5, KRT33A, GGCX, SMG7, KDELR2, GLIPR1, NXPH4, YKT6, TIMP4, NAGLU, LYZ, CLIC3, HLA-DOA, ADGRE5, HDGF, PEX11A, CRIP1, DXO, NXN, SLC5A2, CREB3L2,
CLSTN2, SNX5, DGKD, FKBP1A, TPTE, APOE, ACE, RPE65, PGM5, MEPE, AKAP13, UCHL1, S100A3, LCT, TSPO, TMEM134, MGAT4C, PNMT, TSHR, KREMEN2, TXLNG, PYGO1, ODAM, FOXB1, CTDSP2,
PTPRF, AP3S2, KRT31, ART3, PHKA1, CD4, CLTA, DGKI, RNASE2, TCEAL9, CHKA, SEC13, HCRTR1, PIP5K1A, RAB30, NOL6, MTHFR, PRG2, SRSF3, SNU13, RANBP1, GNG4, H1-6, KLF3-AS1, G6PC3,
NR3C1, PDK4, CALML5, GCNT2, FST, CHCHD2, CD302, DOCK1, LTF, OTUD7B, TGFB1, CKS1B, AKR1B10, PAX9, PGD, PI15, SERHL2, UGGT1, FOXC2, SPHK1, PDXK, HLA-DMB, NUP62CL, AQP3, FGF2,
IBSP, ASIC3, HSPB1, H4C1, APOL5, LGALS1, HNF1A, SLC5A6, CDA, MCOLN3, MINAR1, TTLL4, KCNV2, SHC1, ZNF471, CRYBA1, DEXI, TRIM17, FAM110D, DGKQ, RCAN3, TCP10L3, DRG1, DAP3, SEC23IP,
N4BP3, PEX26, CSGALNACT1, C2orf72

Decreased expression (213):
LPAR2, DCUN1D1, SOX17, TMEM176B, TBX2, TEC, ASRGL1, NCOA3, HPS6, OLFML1, ARMC8, PSMG2, EHD3, L2HGDH, FES, EGFL6, IGF1, TRIM21, LAT2, HOOK1, NXF3, SCNN1A, SCGB2A1, MCTP2, VPREB1,
KIF5A, ATP6V1B1, FBXO21, PMAIP1, WT1, BLK, ZNF443, MRAP, KIAA0040, CH25H, SYNGR1, TNFAIP6, CLEC11A, PIK3CG, RAB6B, MBOAT2, FRMD4B, APPBP2, LPGAT1, FZD5, DEFB1, GUCY1B1, MPPE1, SPON1, ENTPD4,
PIGZ, SYT13, KLK8, TASL, SV2C, DSC2, RASSF9, SNX4, SEC24C, PTGER4, LEPROTL1, PTPN2, AFG2B, NR2C1, WT1-AS, SERPING1, RYBP, PTGS1, IL20RA, TMEM176A, CD248, TMEM35A, RTP4, RAI2, WNT2,
DNAJC16, KCNK15, MEIS1, CPNE3, DDX52, CTR9, RNF19B, SPINT1, ZNF44, KCNA5, PCMT1, E2F3, OGDHL, PRRG4, MEAF6, GTPBP3, TMEM183A, RECK, MAPK9, MYG1, PIK3R4, HTR3A, TINAGL1, ADCK2, RIMBP2,
SPON2, BICD1, GPSM2, ACSL5, AFG3L2, SLC61A1, WBP4, PLPPR4, CAMLG, MRPS22, HLTF, TAF5L, MON1B, RESF1, CALHM2, LIMS3, NDST2, DYNC1LI1, TAOK3, PSTPIP2, SNAP91, ACOX1, STK17A, KIF3A, EPYC,
PSME3IP1, AGTR1, TMCC1, LANCL1, YARS2, PCDH17, SH2D3C, MBD1, NADSYN1, ADIRF, OXCT1, STX18, ZNF337, CHODL, WDR77, ZNF217, RGL1, ESR1, MYCL, RNF34, ZNF124, ZFC3H1, AIFM1, CCDC81, PSG1,
HUNK, ASTE1, KRAS, EOGT, PTGIS, ELF4, PIK3CB, BABAM1, P2RY6, GALNT6, SLC38A2, PPP2CA, OASL, CP, PGRMC1, DDB2, KDM5D, CDK14, KATNBL1, ZMPSTE24, KLK7, PLAG1, CSF3, VWA8, NFAT5,
PRL, CLDN3, ADGRA2, SLC4A1AP, KCNJ2, MMP26, ERLIN2, PAEP, EIF4G2, METTL2B, SYK, PLSCR1, ASS1, EMX2, P2RX1, ANKS1A, LRRC40, HPSE2, DFFB, MME, RARRES2, PYROXD1, UBOX5, DAPP1, RTN1,
CMTM6, GAB2, APOL1, IFNAR2, RUNDC3A, SLC67A1, IRAG2, HTATSF1, CLIC5, CCND1, CPT2, ABHD18, ZNF264
